Organism: Homo sapiens
Source: KnockTF
Method: differential expression after knockdown or knockout of a transcription factor or cofactor; direction is not given

Most changed genes, in the source's order (499):
CD1A, ITK, PCDH11Y, SNURF, RPL13AP6, ZNF491, SIGLEC1, SCNN1A, RNF212, MIR3157, IRF6, HBB, RAPH1, RARRES1, CACNA1S, NPR3, PLN, CALCR, PLEKHG7, PCSK5, MAP7, LAMB2, HSPA6, COL16A1, SPAG17,
GAL3ST3, SLC26A4, SNORD72, CYBRD1, FLVCR2, PBX1, FBLN1, SNORA63, PRICKLE2, GBA3, NOTUM, SLC25A29, PTPRF, SNORA31, H3C7, SDC3, AS3MT, BANF2, ARHGAP39, CALCB, FMR1-AS1, NCKAP5, HCG9, PNCK, SLC26A5,
STEAP3, GTF2A1L, COBL, MIR320B2, H2AC14, ADAM32, CARD14, NAP1L5, LINC02908, PHLDB2, CORIN, P2RX1, SLC4A3, SLC47A2, PRR22, TNC, ME3, HORMAD2, TAFA3, SEMA3E, HPGD, NXF4, ZBP1, TINAGL1, DCHS1,
EFNB2, DAPL1, IL31RA, CYP27A1, RPL21P44, CELSR2, ZNF599, SORT1, SNORD116-2, SLC39A2, ETV7, MIR553, P2RY2, KLKP1, FERMT1, CCDC73, IL22RA1, SCARNA18, CA1, H3C12, ANGPT2, CCNA1, PRB3, CFHR1, KLK4,
ZNF233, GLB1L2, MIR1249, MAP3K15, COX7A1, KIF13A, GLDC, PLD1, CP, SNORD59A, OR5B21, GALNT9, PCBP3, CAGE1, STX19, ANKRD34C, RFPL3S, PLAUR, KY, CAPN12, SNORD116-19, ZNF541, MIR98, FAM169A, TIMD4,
LYPLA2P1, VDR, LTK, CA3, ZNF705A, SLC22A14, FABP6, MIR3134, TRH, PIWIL2, IGFN1, TOX2, ZNF585A, PDE6H, SPO11, MIR3146, GRIK4, GULP1, OCLN, TSC22D3, QRFP, GUSBP3, SCARA5, CPNE8, EMP1,
CHRNA9, SLC28A3, DIO3, SLC7A8, IFI44, SNORD116-6, HAR1B, PPEF2, MYO15A, SLC3A1, CLEC4A, ABCD2, TBX15, TMPRSS4, FLJ13224, IL19, MAPK15, ANGPTL3, H2AC4, CXCL9, LAG3, RBFOX3, OSTN, MT1X, ANGPTL1,
COL4A2, PAGE2B, ANTXR1, POTEKP, MIR3136, LGALS4, SLC24A4, FAS-AS1, IFI30, LRRC17, H2BC17, FGD5, C5orf58, CLCN1, ESRRB, BHMT2, CRYBA4, ABCB11, OR1J2, SYNJ2BP, ADAP1, ARL13A, RET, SNORA72, C9orf152,
LILRA4, SNTB1, IL13, TPRG1, TUBB3, MYBPC1, SNORD116-7, TBC1D16, SNORD116-13, ZG16B, CCDC110, ONECUT3, SUMO4, TNNT3, TSSK3, OR7D2, KLRC4, PAX9, CFAP263, CYP3A7, SPP1, SPMIP6, SLC26A3, OR13J1, DENND2A,
B3GALT2, EGR2, SPARC, LMOD3, DGCR5, HSFX1, UTS2R, SLC2A7, UNC13B, SH2D4B, LRP1B, SNORA70, SCG2, HUNK, KCNJ9, TLX2, GSDMD, CD96, SCARNA15, SOCS2, CYSLTR2, FAM9C, MIR548N, FAM89B, CLEC12B,
CIBAR2, GLB1L3, IFITM3, SNORD127, SNORD53, PROKR1, EGR1, TTC16, CLDN6, PRELP, OLFML2A, RAD21L1, CACNA1F, EDNRA, CYYR1, PCDHGB8P, DUSP26, RNF151, ZFP2, SNORA53, FAM9B, ELOVL7, FAM180B, IL12B, SOX4,
ATP6V1B1, OR2L1P, ASNS, THSD7B, P2RX7, SLC44A5, EGLN3, UCHL3, TPI1P2, ATP6V1G3, CTSB, STOX2, DENND2C, CALY, MMEL1, C7orf57, MUC4, CD226, RAB42, TMEM17, KLK2, FABP2, MTRNR2L3, ST6GAL2, HTRA4,
TLE2, OSBPL1A, YPEL4, MIR613, LXN, ALAS2, DNASE1L3, ZNF345, HYAL4, ZNF280D, SPSB3, ATP4A, PCYT1B, SNORA48, JUN, TTC39C, BFSP1, GRB7, LHFPL1, RIMS4, ISM1, MIR598, PRSS8, ENPP7, KLHL29,
PSCA, ACSM1, BCYRN1, ESRP1, PLXDC1, COL5A1, ANKRD9, HPDL, ATP8A2, ANO3, CRIP2, CTRC, SLC22A13, RUFY4, MIR623, CPA2, AXL, TMEM220, JMJD7, SYNGR4, C6orf52, AURKAP1, NOTCH2NLA, AGBL4, CLEC3B,
ZNRF3, KLRF2, SH2D1A, TDRD12, KLF15, PCDHGA3, TENT5C, SNORA19, PCOTH, C1QTNF4, SLC35D2, DBNDD1, GTF2IRD2P1, C4B, TNXA, ZSWIM5, TMEM174, GLDN, GREM2, SCML4, MCOLN3, BST1, IL5RA, ELAPOR2, RADIL,
ABCG1, SLC26A8, ANKRD20A2P, TREX2, DLEU2L, ZNF610, TNFSF8, EPHA6, BAIAP3, ZNF549, MARCKS, SYCP2L, TCP11L2, DEGS2, TC2N, PLXNB1, MUC13, CLDN3, GPC4, FLT3, CRLF1, MPPED1, SYNM, SNORA17A, CHGA,
EPO, MYCBPAP, STK31, SHANK2, GPR171, ESYT3, PLSCR3, ESRRG, STAC, NEURL1B, SNORA74B, PIK3R6, OLAH, GPR143, MIR199A1, GARIN5A, PATE4, TCP10L, DDC, CD9, MUC6, PADI2, SLC17A7, TRIM72, HAVCR1,
IL7, NPBWR2, C12orf71, TACC2, MIR941-1, C10orf67, FAM43A, RNLS, SORBS1, TAS2R43, CELF3, RRN3P2, ARPC4-TTLL3, RHOBTB1, ASAP2, LOXL3, BTBD16, NR0B2, PYY, PPIL6, GPR151, ROR1, IL17B, PTPRD, SLC36A3,
DAPK2, SHISAL2A, ZPBP, MIR222, HSD3B7, PAGE4, SNORD71, THSD7A, APOF, TBX10, HOXA7, IHO1, SPATS2L, ST8SIA5, SEMA5A, FOXO3B, MYOF, PPP1R9A, COL22A1, SLIRP-OT1, EFHD1, CCR10, AKAP12, MIR4263, CLDN16,
H2BC7, BCO2, SDK2, ART4, SNORD116-18, GOLGA6A, NEU4, LEMD1, CPLX1, LMCD1, TIMP4, H2AC8, REM2, FOXS1, POU5F1P3, PPP1R2P1, TYRO3P, NHLH1, TEKT2, B3GNT7, DOC2A, BAHCC1, OTUD7B, HSFY1P1

Perturbed factor: MYC (DataSet_03_363)
